Set: PLAT
Species: Homo sapiens
Database: Harmonizome dataset CM4AI KOLF21J CRISPRi Gene Perturbation Atlas
Description: plasminogen activator, tissue. This gene encodes tissue-type plasminogen activator, a secreted serine protease which converts the proenzyme plasminogen to plasmin, a fibrinolytic enzyme. Tissue-type plasminogen activator is synthesized as a single chain which is cleaved by plasmin to a two chain disulfide linked protein. This enzyme plays a role in cell migration and tissue remodeling. Increased enzymatic activity causes hyperfibrinolysis, which manifests as excessive bleeding; decreased activity leads to hypofibrinolysis which can result in thrombosis or embolism. Alternative splicing of this gene results in multiple transcript variants encoding different isoforms. [provided by RefSeq, Jul 2008] (NCBI Entrez Gene Database, 5327)
Set type: gene perturbation
Association: gene-gene perturbation associations by differential expression of gene A following perturbation of gene B
Measurement: gene expression by RNA-seq

Increased expression (260):
FOXD4L5, ACY3, MYL4, HES2, FAM9B, ZNF804B, SELL, GCSAM, LHX6, CYP4B1, ETV2, ABCA9, DLK1, SHE, PRDM7, HBD, MMP20, GRIN2C, SLC22A8, CPLX4, ASGR2, TWIST1, MYL10, CHTF8, GIPR,
SLC2A2, HTRA4, CCER2, CACNA2D4, LAMP3, GPBAR1, CLDN14, FADS6, FRMPD1, ANXA8, FXYD2, MS4A12, LPO, OR14A2, GGN, CLNK, KLB, TMEM215, TMPRSS3, PSORS1C1, SMIM5, LIPJ, SLC6A4, SLC5A7, CHRND,
IYD, COLEC10, LRTM3, PI15, IGFL3, PTPRQ, EQTN, HTR6, FAM153A, ZNF98, SLC22A10, HDC, ACOT1, RNF17, ABCC9, SOX1, NOTO, CCR6, CAMP, MILR1, GABRA6, MORN3, ASPA, PIWIL1, CYP4F12,
ADAMTSL2, PTGER1, SAA1, PABPC1L2B, SLC30A4, OLIG1, SCN10A, FAM186B, PEAR1, MRPL53, MYOC, KCNJ8, MBD3L1, PTH2, ADAM33, PLEK2, PLGLB2, C2CD4A, MGAT4D, B4GALNT2, FAM237A, TEX53, NT5C1A, INCA1, CTSS,
GNG14, BCL2L15, LOC124906010, ZC3H12D, KLK7, PCDHGA3, BAHCC1, XK, COX7B2, IL18, P2RX6, PLA1A, MINDY4B, CFAP97D2, CLEC4A, SCNN1B, LAMB4, GBX2, LMX1A, CLEC18B, PLA2G5, SMPD1, CSNK2A2IP, ZPBP, RIIAD1,
HPGDS, CIMIP2B, ESPNL, EPCIP, CSF1R, CLEC1A, NYX, EFCC1, C1orf105, NAT2, NAT8, OPTC, HLA-DQB2, CARD6, IL17REL, CCDC198, TMEM132E, KRTAP5-11, GAB4, CLC, SOWAHA, ERICH4, RAB40A, PCDHGB5, GP1BB,
PHOSPHO1, LIMS3, LPAR5, ZNF726, TRIM29, ERVW-1, H2BC1, CIDEA, SQOR, PKLR, ZNF703, NLRC3, F2RL2, PRM1, PLPP4, LHFPL7, NPFFR1, CFAP206, CFAP299, STAMBP, ITSN2, FAM163A, DUOX1, NXNL1, TBXT,
RSPH10B2, CLXN, AQP7, PABPC4L, GLOD5, DHX15, CFAP276, TBCE, RPS13, NHEJ1, HYAL3, PGAM2, PNPLA5, RPL32, MID1, MYSM1, NAP1L1, PSMA5, COG5, IMMP1L, AGGF1, JUNB, ABL1, PTPRA, CFAP91,
ZGRF1, KISS1R, ZCRB1, REEP3, UBAC1, MDM4, DCAF1, STRADB, NHSL3, CERS4, MTCH2, PHKA1, PPAN, ARL4A, OSBPL3, MRPS10, EEF2, XRCC3, WBP4, EXOSC7, TGFBR2, PPIF, HACD2, FXR1, MTAP,
L3HYPDH, RRAGD, RPS9, TM9SF2, NDRG2, OPA3, PLEKHA4, BLVRA, COX6B1, LYSET, CTIF, CASP7, ENTPD4, CCNH, KCNH5, PDE4B, HCN4, SLF2, COQ10A, MTX1, OXCT2, MTMR10, ST6GAL1, CELF2, NDUFAF3,
CUX2, TCP11L1, NDUFB6, SULT4A1, PTPN3, COPS3, NAPG, METTL22, GNB3, ACSM6

Decreased expression (113):
ASCC3, RAD17, HDAC11, EDA2R, ZNF700, FABP6, MXD3, KCNK17, HNRNPH1, CD200R1L, NTM, TACO1, RADX, CHST1, ZYG11A, C19orf38, RAI2, PDE6G, TTC22, CSP2, SPDYE2B, UPK3A, SLC34A2, GJC2, GSTT2,
GJB5, EP400, TMEM229A, S100A2, BFSP2, CYP26A1, BMP1, IFI6, PCDH20, TMIGD2, CXCR2, LMNTD1, KCND3, RBM44, HRH4, ERN1, TAPBPL, RBM24, PGLYRP1, TUBA3D, TENT5D, SMIM43, DACT3, AVPR1B, RASD1,
FAM209A, MAT2B, MBTD1, CPQ, LRRN3, NANOGP8, VARS2, PVALB, IQCC, F13A1, PGBD4, SLC60A2, ARHGAP10, CLDN18, DCAF4, CRLF2, CNNM1, ALDH9A1, FHIT, TRPC5, TMEM62, CHST15, RYR3, CABIN1, DENND2A,
MTMR2, ZNF462, SLC25A23, ALKBH4, URM1, ARHGEF11, SLC16A14, COL18A1, C11orf68, ZRANB2, SENP1, SELENOI, UNC50, NEO1, PARP16, POLE3, ALMS1, SCCPDH, PCDHGA6, WIF1, GABRA2, RFXAP, SMG1, GOSR1, AVL9,
PIGA, HES6, CCDC157, PDP1, DMWD, IQCE, ARSD, KDR, VCF1, ATP11A, CAPRIN1, RYR1, ARL5A
